Organism: Homo sapiens
Source: Harmonizome dataset Tahoe Therapeutics Tahoe 100M Perturbation Atlas
Set type: drug perturbation
Association: gene-drug perturbation associations by differential expression of gene following drug perturbation
Measurement: gene expression by RNA-seq

Increased expression (100):
- DDX1 (DEAD-box helicase 1)
- MAP1B (microtubule associated protein 1B)
- GAPDH (glyceraldehyde-3-phosphate dehydrogenase)
- NALF1 (NALCN channel auxiliary factor 1)
- IGF2 (insulin like growth factor 2)
- GULP1 (GULP PTB domain containing engulfment adaptor 1)
- AKAP12 (A-kinase anchoring protein 12)
- KPNB1 (karyopherin subunit beta 1)
- GPC5 (glypican 5)
- HSP90AB1 (heat shock protein 90 alpha family class B member 1)
- SOS1 (SOS Ras/Rac guanine nucleotide exchange factor 1)
- NAMPT (nicotinamide phosphoribosyltransferase)
- EEF2 (eukaryotic translation elongation factor 2)
- TRIO (trio Rho guanine nucleotide exchange factor)
- PKM (pyruvate kinase M1/2)
- REV3L (REV3 like, DNA directed polymerase zeta catalytic subunit)
- FMN1 (formin 1)
- PABPC1 (poly(A) binding protein cytoplasmic 1)
- CEMIP (cell migration inducing hyaluronidase 1)
- APP (amyloid beta precursor protein)
- BIRC6 (baculoviral IAP repeat containing 6)
- GOLGA4 (golgin A4)
- HSPD1 (heat shock protein family D (Hsp60) member 1)
- PLEKHA5 (pleckstrin homology domain containing A5)
- SMARCC1 (SWI/SNF related BAF chromatin remodeling complex subunit C1)
- THSD4 (thrombospondin type 1 domain containing 4)
- FHIT (fragile histidine triad diadenosine triphosphatase)
- PRRC2B (proline rich coiled-coil 2B)
- KTN1 (kinectin 1)
- DNMBP (dynamin binding protein)
- DPH6 (diphthamine biosynthesis 6)
- IFI16 (interferon gamma inducible protein 16)
- MEF2A (myocyte enhancer factor 2A)
- CRH (corticotropin releasing hormone)
- ADARB1 (adenosine deaminase RNA specific B1)
- TIMP3 (TIMP metallopeptidase inhibitor 3)
- MX1 (MX dynamin like GTPase 1)
- MMP2 (matrix metallopeptidase 2)
- TCF12 (transcription factor 12)
- HNRNPU (heterogeneous nuclear ribonucleoprotein U)
- EIF1 (eukaryotic translation initiation factor 1)
- TPR (translocated promoter region, nuclear basket protein)
- USP34 (ubiquitin specific peptidase 34)
- COL4A5 (collagen type IV alpha 5 chain)
- B2M (beta-2-microglobulin)
- IGF2BP3 (insulin like growth factor 2 mRNA binding protein 3)
- PRRC2C (proline rich coiled-coil 2C)
- LOC112694756 (uncharaterized LOC112694756)
- LIMCH1 (LIM and calponin homology domains 1)
- ZBTB20 (zinc finger and BTB domain containing 20)
- AMOTL1 (angiomotin like 1)
- HIF1A (hypoxia inducible factor 1 subunit alpha)
- ABCC4 (ATP binding cassette subfamily C member 4 (PEL blood group))
- RBM20 (RNA binding motif protein 20)
- PARP14 (poly(ADP-ribose) polymerase family member 14)
- PTPRE (protein tyrosine phosphatase receptor type E)
- IFI44L (interferon induced protein 44 like)
- EIF3A (eukaryotic translation initiation factor 3 subunit A)
- SET (SET nuclear proto-oncogene)
- CDK19 (cyclin dependent kinase 19)
- ANO6 (anoctamin 6)
- LRFN5 (leucine rich repeat and fibronectin type III domain containing 5)
- TMTC2 (transmembrane O-mannosyltransferase targeting cadherins 2)
- AOPEP (aminopeptidase O (putative))
- MATR3 (matrin 3)
- ITFG1 (integrin alpha FG-GAP repeat containing 1)
- RSL1D1 (ribosomal L1 domain containing 1)
- CAMSAP2 (calmodulin regulated spectrin associated protein family member 2)
- EIF2AK2 (eukaryotic translation initiation factor 2 alpha kinase 2)
- RPL35A (ribosomal protein L35a)
- CENPF (centromere protein F)
- INVS (inversin)
- PHIP (PHIP subunit of CUL4-Ring ligase complex)
- MYO6 (myosin VI)
- MYO9B (myosin IXB)
- RPS12 (ribosomal protein S12)
- SUPT3H (SPT3 homolog, SAGA and STAGA complex component)
- LRCH1 (leucine rich repeats and calponin homology domain containing 1)
- RPS3 (ribosomal protein S3)
- DLG1 (discs large MAGUK scaffold protein 1)
- RPS6 (ribosomal protein S6)
- ARB2A (ARB2 cotranscriptional regulator A)
- NF1 (neurofibromin 1)
- TRPA1 (transient receptor potential cation channel subfamily A member 1)
- ANGPT1 (angiopoietin 1)
- CD36 (CD36 molecule (CD36 blood group))
- PTMA (prothymosin alpha)
- H3-3B (H3.3 histone B)
- TXNRD1 (thioredoxin reductase 1)
- ARID4B (AT-rich interaction domain 4B)
- ANP32E (acidic nuclear phosphoprotein 32 family member E)
- SHPRH (SNF2 histone linker PHD RING helicase)
- FBXL17 (F-box and leucine rich repeat protein 17)
- SRPK2 (SRSF protein kinase 2)
- ZNF292 (zinc finger protein 292)
- PCNX1 (pecanex 1)
- ARHGAP5 (Rho GTPase activating protein 5)
- PACS1 (phosphofurin acidic cluster sorting protein 1)
- SPOP (speckle type BTB/POZ protein)
- CARD16 (caspase recruitment domain family member 16)

Decreased expression (100):
VCL, ZSWIM6, TLE4, LINGO2, EXT1, FNDC3A, PRKCA, VMP1, HSPA5, TPM1, FNDC3B, AEBP2, RNF150, HSP90AA1, MYO1E, TRIB2, INTS6, PCDH9, RBMS3, IGF1R, RPTOR, PTPRD, RAP1B, ACTG1, GOLGB1,
MCL1, FERMT2, PDLIM5, STK38L, CTNND1, RGS4, HNRNPH1, FAM107B, CTBP2, GLS2, DTNA, ACTN1, NUFIP2, PTPRM, MAML2, MAPK10, FRMD4A, PPP6R3, NPEPPS, DIAPH2, ANK2, NPAS2, LSAMP, RPL23, GSE1,
LPIN1, USP9X, PRKCE, SOX9, GLCCI1, KDM3A, GMDS, GATAD2B, KIAA1217, PCDH7, SCG2, MARCHF6, ATF7IP2, ZNF804A, BRWD1, KDM4C, ACTR3, SCN9A, DIPK2A, MED13L, PITPNC1, LMNA, ZC3H11A, MAP3K13, DNAJC3,
ROBO1, CHD6, SLC5A3, LARGE1, AHR, MTHFD1L, IRS1, SOD2, USP15, RPL9, PDE4D, MBNL1, ARIH1, DST, NREP, TRIP12, DACH2, RNF145, MED13, LRP1B, ROBO2, PELO, KLF7, LGR5, EFNA5

Gene list: Radotinib_CHP-212
Radotinib perturbation in CHP-212 cell line (Tahoe Therapeutics)
